# Mouse hippocampus 3 months vs 16 months GSE20270 aging:215

Organism: Mus musculus
Source: Enrichr library Aging Perturbations from GEO
Set type: genes differentially expressed between older and younger samples
Resource: http://www.ncbi.nlm.nih.gov/geo/

Up-regulated or higher (310):
1700012B09Rik, 1700022A21Rik, 1700072F12Rik, 2310010J17Rik, 2810459M11Rik, 2900017F05Rik, 4930535E02Rik, 4930538E20Rik, 5330421F21Rik, 5830454E08Rik, 6030422H21Rik, 8430406M14Rik, 9630019E01Rik, A230070E04Rik, Abca4, Acot13, Acyp1, Aff3, AK010878, Akr1b8, Apoc1, Aqp1, Arhgap25, Arln, Armc3,
Atp2b2, AY036118, Bach1, BC061194, Bcl2a1b, Bdh2, Blnk, Bst2, C030015A19Rik, C1qtnf5, C230086J09Rik, C3, C4b, Calml4, Capsl, Casp4, Cavin2, Cbr4, Cbx1, Ccdc121rt3, Ccl3, Ccl6, Ccl8, Ccnq, Cd52,
Cd63, Cdhr4, Cdkn1c, Cetn3, Cfap126, Cfap144, Cfap263, Cfap299, Cimap3, Ckap4, Cldn10, Cldn2, Clec7a, Clic1, Clic6, Cltrn, Cmtm8, Col8a1, Col8a2, Col9a3, Commd1, Cox6b1, Cox6c, Cox7a2, Cox8b,
Cpt2, Crb3, Creb3l3, Crhr2, Crybg3, Csrp2, Ctla2a, Ctla2b, Ctss, Cxcl5, D030005H02Rik, D230021J17Rik, D330040H18Rik, Ddx6, Dnase2a, Dpm3, Duox2, Dusp3, Dusp7, Dydc2, Dynlt1b, Ebp, Echdc3, Ecrg4, Efcab10,
Efhc1, Lbp, Elovl7, Enpp2, Enpp4, Eola1, Etnppl, Evx2, Exoc3l4, F5, Fabp7, Fam110a, Fam47e, Fam98b, Fgf18, Flvcr2, Folr1, Folr2, Fosl2, Frrs1, Gcat, Glul, Gm10401, Gm4013, Gm4862,
Gmfg, Gpx8, Gstt3, H2-DMb1, H2ac13, H2ac18, H2bc21, H2bc4, H4c1, H4c14, H4c4, H4c6, H4c9, Haus1, Haus7, Hdc, Hmg20b, Hoatz, Hsd3b5, Id1, Ifi27, Ifi27l2a, Iftap, Ighm, Immp1l,
Inmt, Jsrp1, Kcne2, Kcnj12, Kl, Kng2, Krt18, Krt23, Krt8, Lage3, Lamtor3, Lars2, Lgals1, Lipo1, LOC100503676, LOC100503831, Lrmda, Lrrc34, Ltc4s, Lum, Lyz1, Lyz2, Macf1, Magoh, Magohb,
Malat1, Mdfic, Mlf1, Mmgt2, Morn5, Mrpl23, Mrps14, Mt2, Mtln, Mycbpap, Nmi, Ncoa6, Ndufa1, Ndufa11, Ndufb3, Neat1, Nek5, Npepps, Nr1i3, Oca2, Ooep, Or14j2, Or5t17, Mia, Otx2,
Pcolce, Pcolce2, Perp, Pex11a, Pfdn1, Pigf, Phyhd1, Pierce1, Pigbos1, Pigz, Pin4, Pirb, Pla2g5, Plaat3, Plac9, Plin2, Pmaip1, Pnma8b, Polr2k, Pomp, Pon1, Pon3, Ppp1r42, Prim1, Prlr,
Prr22, Prr32, Psmb9, Ptpn11, Ptpn18, Ptprb, Ptrh1, Rab20, Rack1, Rbis, Rbp1, Rdh5, Rida, Rmrp, Rpia, Rpl14, Rpl36a, Rps27l, Rps7, Rsph9, S100a9, Saa3, Sdr42e1, Sec61g, Sema3b,
Siva1, Slamf9, Slc13a4, Slc16a8, Slc2a12, Slc37a2, Slc39a4, Slc7a14, Smim5, Sorl1, Sostdc1, Sp110, Spaca9, Spata24, Spem2, Spink8, Srgn, Steap1, Sulf1, Sult1c2, Sumo1, Syt10, Syt6, Tanc2, Tctn2,
Tekt1, Thyn1, Timm10, Tjp3, Tlr2, Tm2d3, Tmem212, Tmem267, Tmem72, Tmprss5, Tnrc18, Tomm7, Trim55, Trim68, Trpv4, Tspo, Ttr, Tuba1c, Unc5b, Upb1, Uqcrb, Vamp8, Vpreb1a, Wfdc17, Wfdc2,
Zbtb38, Zfas1, Zfp383, Zfp521, Zfp639, Zfp704, Zfp948, Zfp984, Zic1, Zranb2

Down-regulated or lower (290):
Srrt, Bbln, Npy1r, Galnt7, Ap1ar, Macroh2a2, Clip2, Gm6548, Cenpb, Atm, Garem1, Cttn, Cbln2, Ddn, Zfp715, Abcf1, Scg2, Ppig, Ppp2r1a, Parp6, Ctxn1, B3gnt2, Cplx1, Arhgap23, Hsp90ab1,
Ankrd10, Deup1, 1700066M21Rik, Zhx2, Coro2b, Upp2, Tgfa, Mtmr2, Usp21, Tsnax, Ggcx, Ywhaz, 5031425E22Rik, Nmnat2, Lrrc41, Zfp936, Slitrk3, Stt3b, Znrf2, Pias4, Prkcb, AB010352, A730008H23Rik, Rasl11a, Tmem132a,
L1cam, 2010320H13Rik, Tspan15, Plppr2, Arl8b, Kctd12, Stxbp5l, Dnaja4, Pum1, Cyp3a11, Zfp994, Prkca, Capzb, Smarcd1, Kctd3, Lingo1, Cfl1, Marcksl1, Sbk1, A830054O04Rik, Cnih2, Cct6a, Plekhf2, Sipa1l3, Dgki,
Ak4, Ywhag, Zfp260, Zfp617, Alg2, Gpc1, Cib2, Gm17449, Slitrk1, Htr1a, Trappc10, Prrc2a, Qrich1, Arid4b, Grin1, Sptbn2, Rapgefl1, Rap1gap, Slc17a7, Camta2, Efna3, Ak5, Eid1, Aplp1, Slc6a20a,
Epn1, Fscn1, Usp22, Zcchc14, Taf2, U2af2, BC023202, Ppp1r8, Hoxc5, Dtx3, Calm1, Nnat, Xbp1, Zfp345, Lrrc7, Plekhb2, Wee1, Shank3, Clk2, Epb41l3, Rmc1, Pkia, Fut8, Snurf, BC027072,
Necab1, 9630010G10Rik, Nol10, Cdkl4, Clip3, Slc25a23, Ybx3, Hpcal4, Cacng3, Doc2b, Tusc1, Igdcc4, Schip1, Dmtn, Ppp1r9b, Scaf1, Rundc3a, Gtpbp2, C230096K16Rik, Erc2, Hdac4, 2900022M07Rik, Wdr11, Gsk3a, Kat2a,
Parp1, Inafm2, Elmod1, Dlg4, Cdh9, Zfp119b, Sytl5, Fgd1, Uso1, Kbtbd7, Tacc2, Entr1, Hnrnpl, Ppp1r3c, Ccn3, Maml2, Trmt1l, Col6a1, Atrx, Dmwd, Clint1, MSZF81, Rbl2, Morc2a, Arnt2,
D130084N16Rik, Strn4, Snrpn, Necab3, Ndrg4, Snx30, Gnb5, Lrrc4b, Mapk8ip2, Scn1b, Map2k1, Cyth1, Vps72, Prkcg, Lurap1l, Mybbp1a, Magee1, Cacng8, Spats2, Ssh3, Snap25, Cabp7, Eef1a2, Sacm1l, Septin9,
Kcnab2, Rell2, Fmnl1, Heatr3, Phf12, Slc25a16, Kcnk2, Tmod1, Gnptab, Nampt, Pabir1, Gm44504, Atp6v1a, Gna12, Orai2, Nsmf, H1f0, Rassf5, Gas1, Dzip1, Gabra2, Nr3c1, A430033K04Rik, Cnksr2, Cadps,
Matr3, Mtss2, Zfp365, Rnasek, Nckap1, Zfp946, Tmem121b, Ogdh, Mt3, Gnl3l, Lynx1, Col4a2, Ncdn, Fxr2, Lancl2, Gm15246, Mir124a-1hg, Cwf19l1, Inpp5f, Mgat5b, Atp6v1g2, Vcl, Kcnip2, Cttnbp2, Apba2,
Ptprn, Ube2q2, Tbc1d12, Relch, Rhob, Klhl12, Rragb, Ache, Eif4a1, Slc6a1, Git1, Cldn11, Map3k7, Cdh12, Plp1, Mlf2, Slc20a2, Steep1, Ina, R3hdm4, Olig1, Zfp985, Dnm1, Hap1, Prkar1a,
Tbr1, Ust, Phaf1, Sphkap, Nol6, Tcerg1, Septin5, Cltb, Zfp987, Gdi1, Otud6b, Rasgrp1, Dync1li1, Uap1, Fbxo11

Study: GSE20270
